cotinine
Homo sapiens, DSigDB

Evidence: expression signature from Connectivity Map microarrays

Down in PC3 cells (20):
APP, PRKDC, TMED7-TICAM2, UBA6, LARP4, EXOC5, LYPLA1, NAP1L1, NADK, MAT2A, CXCL6, MEX3D, BHLHE40, NOTCH2, TMED2, KTN1, EPB41L3, CSTF2T, SH3BGRL, TMED7
